Genes Down-Regulated In Foxp1-induced Expression In Mouse Striatal Cells GSE31560
Mus musculus, Enrichr library HDSigDB Mouse 2021

Study: GSE31560
Set type: gene signatures collected for Huntington's disease research
Resource: https://www.hdinhd.org/

Genes (10):
Mgp, Tle2, Mdh2, Omd, Rab7b, Eif3h, Vmp1, Tmem119, Prelp, Mtus2
